metyrapone
Homo sapiens, DSigDB

Evidence: expression signature from Connectivity Map microarrays

Up in MCF7 cells (1):
- FAS (Fas cell surface death receptor)

Down in PC3 cells (4):
EIF4A1, SNORA48, SNORA67, SNORD10
